Organism: Homo sapiens
Source: CM4AI KOLF21J CRISPRi Gene Perturbation Atlas, Harmonizome

Up-regulated genes (211):
ACSM4, ACTN3, ACVRL1, AHSG, ANKFN1, ANKRD2, ANKRD62, ARL13A, ARPIN, ASAP2, ASB5, ASB9, ATP1A4, BCL7A, BTBD16, C10orf67, C15orf62, C3AR1, C3orf85, CAGE1, CCL15, CDC42, CDK10, CDKN1B, CEBPE,
CFAP157, CFAP299, CHI3L2, CHRM4, CIMAP1C, CIROZ, CLEC18A, CNR1, COL19A1, CREB3L3, CRYGA, CSE1L, CYP3A7, CYP4A22, DDI1, DEFB134, DHRS9, DIO3, DIPK1C, DLC1, DLL4, DLX1, DMRTC1B, DNAAF9, DNAJC21,
DPY19L4, DQX1, EFCAB9, EIF3K, EIPR1, ELMO2, ERBB4, ERICH5, EVPL, FBXO47, FBXW4, FCER2, FGD2, FITM1, FMR1, FOXRED2, FPR2, GALP, GARIN6, GATA6, GCLM, GJC2, GLOD5, GLP2R, GMFG,
GOLGA8O, GPR37L1, GPT, HMGN3, HNF1B, HTT, IL1R2, IL20RB, IL36G, IL4, IL5, INO80E, KCND3, KDSR, KLC1, LILRB3, LMOD3, LRIG1, LSP1, LY6G6D, LY6L, MAD2L1, MCHR1, MDFIC2, MECR,
MEFV, MEIS1, METTL2A, MICOS10-NBL1, MINDY1, MIP, MMAB, MMP12, MR1, MS4A15, MS4A4E, MSANTD5, MSX2, MT3, MTIF2, MYO1A, MYOM3, MZB1, NACA2, NANOS3, NAT16, NEURL3, NEUROD1, NEUROD2, NFATC3,
NHLRC4, NLRP11, NLRP6, NOX1, NPHS2, NTSR2, NUTM2D, OBI1, OR10A2, OR4E2, OR52E4, OSR2, OTUD6A, PABPC1L2A, PATE2, PAX2, PCDHGB4, PDIA4, PEAR1, PFAS, PGBD1, PGLYRP2, PI16, PLAAT4, PLET1,
PLGLB2, PON1, POU2F1, PPDPFL, PPP1R1B, PPP1R27, PRPF4, PRR15L, PRR20G, PRR29, PSMG2, PTCRA, PTH, PTPN22, PTPRC, QRFP, RAB9A, RDH8, RNF26, RPIA, RTP3, SAV1, SERPINB10, SGCA, SLC17A3,
SLC25A26, SLC26A4, SLC26A9, SLC2A5, SLC45A2, SLCO1B3, SLX1A, SMIM10L1, SPATA31F1, SPATA45, SPINK9, SRR, SUN3, TAS2R46, TBATA, TBX20, TF, TGM3, TMPRSS13, TNFRSF19, TRIM32, TTC29, TUBA3E, UBE2Z, UGGT1,
UGT1A1, UGT2B7, UMOD, VTN, YJU2, ZAP70, ZBTB48, ZBTB8A, ZNF174, ZNF266, ZSCAN32

Silenced gene: DUS1L
